bicalutamide DB01128 human GSE7708 sample 3088
Homo sapiens, Enrichr library Drug Perturbations from GEO

Study: GSE7708
Set type: genes differentially expressed after treatment with a drug or compound
Resource: http://www.ncbi.nlm.nih.gov/geo/

Up-regulated or higher (298):
HMGN1, ISCU, SHLD2, PPT1, PTMA, FBXL17, PRPF8, ANAPC11, HERPUD1, DMXL1, FOLH1, CUEDC2, RPL26, IRF2BPL, PKM, PLGRKT, EPCAM, WAC-AS1, HSPA5, CIAO2A, RPS3A, PURA, ADK, RPL32, HMGN2P46,
SLC30A4, RASSF3, HSP90B1, ANK3, NCKAP1, FBL, IMPDH2, CHSY1, RPS15, CCNH, PSMG2, POLR2J, PSMD14, WDR82, PRKACB, NT5C3B, RACK1, PCLAF, EIF3E, PIGP, NUCLEOLIN, FTO, ANP32B, GANAB, NPM1,
NOMO2, LINC00621, OXCT1, DDX21, TMEFF2, SNHG19, NUCKS1, AIDA, NT5DC1, SSB, OSBPL8, PRKD1, RPL7A, AARS1, PPA2, RPL7L1, DYNLL1, MT-CO2, SPON2, VDAC2, GRB10, EIF3H, CDK4, GTF2IP1, LTA4H,
NRIP1, CSTB, RPL9, PDCD10, APEX1, ARHGAP6, DUT, MT-CO1, AUH, KLK3, RPS5, BROX, IPO7, AR, PSAT1, NSMCE1, SH3RF1, FAM162A, DDX47, C19orf53, RPL41, GBE1, SETD7, STEAP2, MRPL3,
TXNDC12, LRBA, TMA7, NDUFA3, RPL8, RLN1, IARS1, RPL4, NBPF15, SET, LINC01003, RASEF, RPL17, LDHB, EPRS1, NBPF9, SNX3, ZCRB1, RPS23, COPZ1, HDHD2, RPL37A, GULP1, RABGGTB, LDHA,
GTF2H2, TTC3, NDUFA1, RPLP0, CYFIP1, NARS2, RPL35, PHYH, PBK, STEAP1, PWP1, SIL1, COMMD3, GET1, SLC25A3, SRP9, ACACA, BMI1, MT-ND4, MRPL17, BEX3, NDUFAF2, PIGH, LRP11, MLF2,
RB1CC1, MANSC1, FAM216A, EIF3A, NBPF14, ITGAE, DSEL, MANF, WAC, UBE2E3, LIMCH1, GPX4, EIF4B, MYO6, NKX3-1, PPP3CA, TBCK, CLCN3, PEG3, CDK1, BARD1, UBE2E2, NCAM2, C2CD5, DDC,
PUM1, KLHDC9, DSP, KTN1, MYH10, UBE4A, KCNN2, DANCR, EIF1, CALR, SEC11A, BDP1, ADI1, LRRN1, PJA2, CMTM4, LOC100289098, PTGFR, DCAF6, ATF4, ATP1B3, FLNB, ACADM, HIF1A, LAMTOR2,
HSD17B4, PMPCB, IGIP, ACTR10, NOP10, ARMCX6, RDH11, SNHG8, BLOC1S5, TAF7, MKNK2, TJP1, MIEN1, SQOR, CCNB1IP1, MRPL36, GALNT1, RPN2, RPL29, HLTF, ARHGEF26, CMC1, PTPRF, TMEM14A, CETN3,
PTMAP5, RPF2, ATIC, SELENOS, CDIPT, PCNA, PPP1CC, TBL1XR1, TBCB, GGCT, TRMT112, RSL24D1, HMGN3, RPS9, NME1-NME2, BCAS2, USP9Y, MXI1, TMEM245, TXNIP, SMNDC1, MYCBP2, TMEM258, BLOC1S6, NSA2,
GARS1, PRUNE2, TUBA1C, PLEKHH1, MTCH2, COX6B1, CPNE3, MMADHC, SERBP1, GUCY1A1, EIF3L, SNHG1, HNRNPA1P10, RPSA, RPL38, CMSS1, MAP1B, MYC, MRPS27, XPOT, SERINC5, PPCS, NUP54, YWHAG, MT-ND2,
PTRHD1, MALAT1, RPL27A, GAGE3, ALDH9A1, DDIT4, PTDSS1, TBCA, TIMMDC1, HACD3, EIF4A2, EEF1D, EBPL, OMA1, FAM174A, RPLP0P6, PTTG1, CDKN1B, CYSTM1, ARG2, GPR158, BCHE, RPL3

Down-regulated or lower (302):
ABHD3, ACAA1, ACAT2, ACLY, ACSL1, ACSL3, ACTB, ACTG1, AKR1A1, ALDOA, AP2S1, ARF4, ARF5, ARPC3, ARRDC3, ASAH1, ATP1B1, ATP5F1A, ATP5F1B, ATP5IF1, ATP5MG, ATP5PF, ATP5PO, ATP6V0B, ATP6V0D1,
ATP6V1F, B2M, BAG3, BLVRB, BZW1, C18orf32, C1QBP, C9orf152, CAPNS1, CCNI, CCT3, CD164, CD81, CD9, CDKN1A, CHCHD1, CHCHD2, CHMP2A, CIB1, CITED2, CLDN7, CLGN, CLIC1, COXFA4, CREB3L4,
CUTA, CYB5A, DBI, DCTPP1, DDX5, DHCR24, DNAJA1, DPM1, DSC2, DYNLT1, ECH1, ECI2, EDF1, EEF1A1, EEF1B2, EEF2, EID1, EIF4G2, ELOVL7, EPHX1, ERH, ERRFI1, ETFA, F2RL1, FAU,
FDFT1, FIS1, FKBP5, FOLH1B, FTH1P5, GABARAP, GAGE12I, GAGE2D, GASK1B, GLUL, GNG10, GOLPH3, GPX1, GTF2H2B, GTF3C6, H2AZ1, H2BC12, H2BC12L, H2BC6, HEBP2, HES6, HINT1, HLA-A, HLA-B, HLA-C,
HMGB2, HMGN2, HNRNPH2, HOXC6, HSP90AB1, HSPA1B, HSPA8, HSPB1, IDH1, IFITM2, ILF2, IMP4, IRX3, ITM2B, JPT1, JPT2, KCTD3, KDELR2, KPNA2, KRT18, KRT8, LACTB2, LAMTOR1, LAPTM4A, LOC728825,
MAFB, MAGEA2B, MAGEA3, MAGED1, MAGEF1, MAOA, MAP7D1, MARCKSL1, MDH2, MGST1, MICU2, MIPEP, MIR1244-3, MLPH, MOB4, MORF4, MORF4L2, MPC2, MRPL33, MRPS18B, MSMO1, MT-CO3, MT-ND3, MT1HL1, MT1X,
MYL12A, MYL12B, MYL6, MZT2A, NADK2, NAT1, NCAPD3, NCOA4, NDRG1, NDUFAB1, NDUFB1, NDUFB4, NDUFB6, NDUFC1, NDUFC2, NDUFS6, NDUFS8, NFKBIA, NIPSNAP2, NIPSNAP3A, NONO, NOP56, NQO1, OAZ1, OCIAD2,
ODC1, ORC6, ORMDL2, OST4, PAPSS1, PARK7, PET100, PFN1, PGM2, PLK2, PLPP1, POLR2L, PPIB, PRDX1, PRDX4, PRDX5, PRDX6, PRMT6, PRR13, PRR34-AS1, PSMA2, PSMA4, PSMA6, PSMB3, PSMC1,
PSMC4, PSMC5, PSMC6, PSMD8, PTGES3, RAB1B, RARS1, RBM3, RBX1, RHOU, RLN2, RNF11, RNPEP, RPL10A, RPL11, RPL15, RPL22L1, RPL24, RPL27, RPL36, RPL36AL, RPL39, RPL7, RPS24, RPS26,
RPS27, RPS29, RPS4X, RPS4Y1, RPS6, RPS7, RTN3, S100A11, SAT1, SC5D, SCAND1, SCAP, SCOC, SDC4, SDCBP, SEC61G, SELENBP1, SELENOK, SELENOP, SERF1A, SERINC1, SHISA5, SLC19A2, SLC41A1, SLIRP,
SMIM15, SMIM30, SMN2, SMS, SNHG6, SOD1, SORD, SRSF2, ST13, STRAP, STUB1, SUMO2, SVIP, SYNGR2, TALDO1, TAX1BP3, TCEAL9, TM7SF2, TMBIM1, TMED2, TMEM14B, TMEM14C, TMEM69, TMEM98, TMSB10,
TNFAIP8, TPD52, TPM1, TPT1, TRAPPC1, TSPAN13, TSPYL1, TUBA1A, TUBA1B, TUBA3D, TUBB3, TXNDC9, UAP1, UBA52, UBB, UFD1, UQCR10, UQCR11, UQCRC2, UQCRQ, VCP, YWHAQ, YWHAZ, ZG16B, ZNG1A,
ZNG1F, ZNHIT1
